Set: EGFR CPC014 PC3 24H:BRD-K13087974-001-01-7:10
Species: Homo sapiens
Database: KEA3, L1000FWD kinase drug targets library
Content: genes that change under drugs that target the kinase (L1000)

Genes (438):
STN1, THSD7A, PBX3, GABRE, MAL, GALNT12, SMAD7, SEZ6L2, HLA-E, LPAR6, VAMP8, MYC, KRT7, P4HTM, ARHGAP29, PDE3B, FOLR1, RDH5, ISL1, LYZ, LPP, DIMT1, MAP4K4, FAM30A, MEIS1,
GUSBP11, SOD2, IRS1, NR2F2, DMXL2, CLUH, TSPAN8, AK4, RGS5, PPA1, GZMB, NNMT, IGFBP5, RNF128, KRT14, TRMT5, FDFT1, MTERF3, MSMO1, IFI44, S100A9, SERPINF1, ADAMTS3, LGALS3BP, CDKN2A,
ITPR1, PROM1, MFAP5, MDK, RNASE2, PLTP, FKBP11, WASHC4, TRAK1, CD164, COL15A1, ADAM28, MAN1A1, PVALB, CCN2, TMSB15A, MT1E, QSOX1, DPYSL3, ALDH1A3, ALDOB, OLFM4, HSPA6, FN1, HOXC6,
MBP, DDX39A, LPCAT4, CHN2, LRRN3, MARS1, HPGD, NUDT4, CXCL10, TLE4, JPT1, EXOSC4, RPS6KA3, LORICRIN, LPL, FXYD6, XAF1, CASP1, COTL1, DPEP1, JCHAIN, SNX6, GPNMB, CDH11, PPP3CA,
MPZL1, STC2, PKIA, BIK, GPI, MYBL1, RPL38, CSRP1, CPE, HSPB7, TSPAN3, NAV3, CD36, AKR1C1, CIAO3, SLCO4A1, ARHGEF40, HSP90AB1, KNG1, SLC15A2, NVL, IGKC, SLC1A3, TASOR, CAST,
RASA4, SLC39A4, BEX3, SCN3A, KANK1, CIRBP, CD74, IFI44L, DNAJB1, PLAU, FLRT3, ADIPOQ, PSMB8, HBB, MAB21L1, APOL1, HERC5, RMDN1, BAG2, IVNS1ABP, TCF4, ENPP2, PPP2R5E, CCL18, SORBS1,
DHRS2, TOX3, IPO7, DSP, LY6E, SLC1A4, ASPN, PNISR, CHST15, EIF5, CYP4B1, GLUL, HK2, ERBB2, PHGDH, IFI16, BGN, RAB25, MLLT11, ITIH5, ENSA, SLC7A1, WFDC2, CSRP2, KRT6B,
BHLHE41, CTBP2, IGHM, GRAMD4, CLMN, REC8, ACKR3, YBX3, PTGDS, RPS21, CST1, CCNI, PTN, HMGA1, CCN1, CIDEC, EYA2, PSMD2, STK38L, RTN2, S100A8, TFF3, HLA-F, CX3CL1, DIRAS3,
SFN, C2CD5, FABP5, CLC, ANXA6, DDX11, KIF14, NR2F1, SRGN, BASP1, FHL1, GYG1, NOP16, MECOM, CPVL, LHX2, PCP4, GAS1, FBLN2, GALNT10, TWIST1, SELENOP, GPRC5A, SYBU, ICAM3,
XYLT1, IGFBP3, SNRPB, IDH2, ADA, AKR1C3, FADS2, RBP4, TMT1A, TACSTD2, PLPP3, AP2B1, RIPOR2, RHOBTB3, COL4A2, PHLDA2, GNL2, FGF13, A2M, TCAF1, ADM, CYP1B1, MMP1, TCN1, PLPPR1,
TFF1, PCCB, FABP4, MPZL2, IFI27, TUBB2A, ENC1, INHBA, CDKN1A, RSAD2, SLC6A8, GAL, GNL3, AARS1, BNIP3, COL10A1, FDPS, MMP7, SUCLG2, CXCL12, HSD17B2, CRISP3, GBP1, MX2, PRSS21,
SLC39A6, PALLD, SLC7A8, F13A1, ITGB1BP1, COQ8A, STAR, AKAP1, DDX21, RACK1, KRT15, RABAC1, ANO1, TCF21, NCAM1, TSPYL5, SLC7A6, HAND2-AS1, UCHL1, LRRC17, RXRA, ATF5, RTP4, ALDH1A1, COL18A1,
STATH, PIP5K1B, ESR1, POU2AF1, RHOB, S100A7, PIGR, AKR1C2, HMG20B, GRB14, PDGFC, RDX, S100A4, EDNRB, LTBP1, CHI3L1, TSPAN4, IL20RA, STC1, MCOLN1, GULP1, CAV2, CD99, SPON1, KAT6B,
P2RX5, CD58, OXTR, CCDC85B, LBH, IDO1, CDH1, SLC16A4, EGFL6, CYP2J2, SCAND1, SPRY1, AQP3, SERINC5, TNFAIP6, IFRD2, PLCB1, RANBP9, DUSP1, EIF1AX, WWTR1, HSPA14, GREB1, DKK3, DHCR24,
MSX1, TMEM255A, AHSA1, CNTN1, CXCL9, HCAR3, LEP, C7, CAMK2N1, SLC5A3, COL1A2, FBLN1, HCP5, THBS1, TRMT1, XIST, ODC1, MICAL2, DKC1, SEPTIN6, PDE4DIP, CHRDL1, PCNA, BAG3, IGF1,
VEGFA, BCL6, TIMP3, CHL1, ADAM10, PAPSS2, FABP1, CAV1, GNAS, TNFAIP8, PSMD4, CLIC1, TSPAN13, SLC16A1, CALB1, GADD45B, DPT, GNG11, ITGA7, CSGALNACT1, LRRC32, MAPKAPK3, GPX1, KLF9, MYBPC1,
SLC52A2, IGL, CDH3, PCDH9, CFB, CRYAB, MTHFD2, LYN, RRM2, BPHL, ZIC1, IER2, MALL, SKAP2, CALCA, GPR137B, AHNAK, YWHAQ, PSD3, MRPS12, KRT23, POSTN, GABRP, MTRR, MAPK13,
RBM6, PAIP1, QTRT1, ASNS, DPH2, MTCL1, DIPK1A, DEGS1, WDR26, FADS1, UGDH, WNT5A, SKIC8
